Organism: Homo sapiens
Source: Enrichr library RNAseq Automatic GEO Signatures Human
Set type: genes differentially expressed between conditions of a GEO RNA-seq study

Up-regulated or higher (250):
ABHD14B, ABLIM1, ABTB3, ACSM3, ACY1, ADA, ADGRE1, ADSL, AK5, ALDH5A1, ALKBH2, ANKRD27, ANKS6, APEH, APLP2, ARHGEF40, ASAH2B, ASB1, ASNS, ATP1A3, AVL9, B3GNT7, BBS4, BCL2, BEX1,
C1QTNF4, CA8, CALR, CAPG, CAT, CCDC136, CCDC3, CCNA1, CD244, CD37, CDC42BPG, CERCAM, CFAP119, CFAP97, CHPF, CHRDL1, CHST13, CNOT12, COMMD8, CORO1B, CPXM1, CTB-133G6.1, CTD-3074O7.11, CTSG, CUTA,
CXCR4, CXXC5, DAP, DBN1, DCBLD2, DDX18, DDX60, DENND1C, DERL3, DHX36, DOP1B, DST, DTX4, DUS3L, DUSP4, EBNA1BP2, ECHDC1, EMID1, ETV4, EXOSC4, FABP5, FAM107B, FAM117A, FARSA, FBLN1,
FGFBP2, FLI1, FLT3, FOXP4, FSTL1, GAMT, GAPT, GCN1, GFUS, GHDC, GIMAP6, GLUL, GNL1, GNL2, GPAA1, GPATCH4, GRAMD4, GRIK5, GSE1, GTF3A, H6PD, HAL, HDDC2, HDHD2, HES6,
HIF1AN, HS6ST1, HSH2D, HSPA5, HTR1F, HYOU1, IFT122, IGF2R, IGFBP7, IGLL1, IKZF1, IPO4, ISYNA1, KLF12, LAIR1, LANCL1, LIMD2, LRATD2, MAGED1, MAGED2, MAP1A, MAP4K2, MAP7, MAP9, MBNL3,
MCM3AP, MCM8, MEX3B, MFAP4, MFGE8, MLLT6, MMP2, MNDA, MPST, MRPL3, MS4A3, MYADM, MYB, MYC, NAT14, NEU3, NFATC4, NIF3L1, NLN, NME4, NOG, NSMF, NT5C, NT5DC2, NTPCR,
NUCB2, NUDT10, NUDT11, NYNRIN, OBSCN, OBSL1, OCIAD2, ODC1, P2RY2, P4HB, PDCD2, PDIA4, PEX2, PHC1, PHGDH, PLAC8, PODXL2, PPP1R26, PRELID1, PRR3, PRSS57, PRTN3, PTPN13, RAC3, RALGAPA2,
RBM19, REC8, RFX8, RHOBTB1, RIMBP3B, RINL, RMND5B, RNASE3, RNF144A, RP11-724O16.1, RPL22L1, RTKN2, RUSF1, RUVBL2, SAMD10, SEMA4C, SEPTIN1, SERPINB10, SERPINB2, SERPINB8, SETD6, SFT2D1, SH3BP4, SLC17A9, SLC1A4,
SLC35H1, SLFN11, SMYD2, SPINK2, SRBD1, SRM, SSR2, STAMBP, STEAP3, STMN3, SYVN1, TATDN1, TDRD7, TERT, TESMIN, THRA, TKFC, TMEM216, TMIGD2, TOP1MT, TOX, TRAF3IP3, TRANK1, TRBC2, TRGC1,
TRGC2, TRIM14, TRIM25, TRMT6, TRO, TSPOAP1, TWNK, UBLCP1, UBXN2B, UCHL1, UGGT2, URB1, USP11, UTP14A, VAMP8, VAT1, VPS25, WDR3, WDR35, XYLT1, ZBTB16, ZMAT1, ZNF704, ZNF711, ZNF853

Down-regulated or lower (250):
OTULINL, TESC, CD300A, MGAM, CCL22, LGMN, PADI4, NIBAN2, ME1, CLEC5A, IL27RA, GAS6, HEG1, PLCH1, STK32B, SPECC1, VIPR1, RAB31, MYO1B, BMP2K, BCL3, GPX1, BGN, STARD8, KIAA1217,
HR, PXN, KCNK9, DOK1, ARHGAP23, ATP6V0A1, EPHA2, UBTD1, PTP4A3, ITSN2, MMP25, CD200, PSTPIP1, MLKL, B3GNT3, ANPEP, LASP1, IPCEF1, PTPN1, IRF8, SP100, FCGR2C, MGAT4A, ADISSP, NLRC5,
CSF3R, RP11-298I3.5, NABP1, TLR2, KCTD12, FCGR2B, DYNLT5, RB1, IL10RA, NKG7, FHDC1, PTPRJ, PLEKHG1, NPC1, GASK1B, IL18RAP, MGAT1, CD1E, LPAR6, FOLR2, PTGER3, FGD4, GPR171, RAB3IL1, LSP1,
IL13RA1, C12orf75, KCNJ5-AS1, CTSB, HSPB1, SGSH, SERPINB6, TRIM8, ACE, CDC50A, MPZL3, CARD17P, ECM1, HTR7P1, POU2F2, RELT, CHCHD7, SIPA1L2, MARCHF1, TNFAIP2, FHOD1, ZCCHC24, PHYKPL, CAPN2, RGS18,
MAP3K2, PIK3C2B, GIMAP2, GABARAP, AKAP13, FGD5, RIPOR1, DAPK1, TPST2, SERPINB9, ZDHHC17, FBXL5, RP11-762I7.5, HDAC9, PURB, ADAM10, MDM2, GDF15, TLR6, SH2D3C, FMNL2, SNX30, TLR10, SHANK3, GAB3,
SCARF1, TMEM273, ZNF710, TM4SF18, AMOTL2, STYXL2, TNXB, GNG12, PCDH12, PAK6, LRP6, CD36, TLR1, FMNL3, GNPDA1, AC255361.1, SLITRK4, MARCKS, CD1C, SORT1, RP11-848G14.5, DENND3, FXYD6, DYSF, NRP1,
PAK1, TFEC, LRP5, P2RY14, DNAJC13, ZNF467, LRRK2, RASL10A, P2RY13, FAM50A, CPNE2, DYNLT2, DPYSL2, PLEKHG3, CEACAM6, ELK3, IFI16, CEACAM1, SNAI1, FSCN1, ITPRIPL2, OSBPL10, KANK2, DCSTAMP, MAP3K3,
THEMIS2, FAM168A, BCAR3, CTF1, ASPH, ERG, NHSL2, TMSB4X, MEF2A, TMPRSS13, REL, ZC3H12C, MEF2C, MYOF, FERMT3, RAB11FIP5, TP53I11, IRF4, GRN, HIVEP3, OAF, DAB2, TM4SF1, PDE4B, MILR1,
NFKBID, APAF1, TNFRSF10D, PTK2, LY6H, PSAP, MAPK11, DOK3, EHD4, PLXNB2, SH3BP2, WDFY3, SCPEP1, JCAD, ZBTB47, EVI2A, MEGF9, LOXL3, CSF1R, RHBDF2, STAB1, SCN1B, GATM, SIGLEC9, CDC42BPB,
CALML4, TAFA2, CSRP2, LCN6, GSN, NAV1, DUSP22, PHACTR2, KLRG1, CD34, TIFAB, BIN1, ADAM9, KRT80, USP15, C2CD2L, RCBTB2, OGFRL1, TGFB1, FGD6, KLF10, PRKAA1, TNFRSF1B, ZFYVE16, ZSWIM6

Gene set: Erg Cord Recapitulates Leukemias GSE53665 6
Study: GSE53665
